Organism: Homo sapiens
Source: Enrichr library RNAseq Automatic GEO Signatures Human
Set type: genes differentially expressed between conditions of a GEO RNA-seq study

Up-regulated or higher (250):
TLX1, CMTM6, ADGRG5, ZNF283, SOS1, PRKCQ, EIF4G1, SFMBT2, ICAM5, RDM1, GOLGA1, PRR11, CPN2, MAPT, BCL3, GSR, RAB11FIP2, PTPRJ, CTB-134H23.2, EAF1, RUNX3, ALPK3, CH507-9B2.4, CNTNAP2, FAM3C,
SCG3, SMN1, LRRTM4, ASTN2, RP11-32B5.1, TET1, TRGV2, RRAGD, IL1RAP, PIWIL2, CPHL1P, HNRNPR, PPT2-EGFL8, MAP1LC3C, OOSP1P2, TPD52L1, IQSEC3, TPCN1, FBXO24, CEACAM5, AHCYP7, VMP1, GLIPR1L1, RP11-403I13.4, CD53,
AC006042.8, SEMA4F, TSC1, RP11-565J7.1, AC004824.1, XXBAC-BCX105G6.12, HLA-G, AP3M1, SMPD1, GLIPR1L2, ARNT, EPHA1, SULT1A3, ANTXRLP1, GNG2, CASP7, C17orf58, CTNNB1, PARP15, CFLAR, BMP2K, PRLHR, RPRD1A, RARRES2P2, KCNN2,
PAFAH1B1, INTS4P1, PPP1R16B, SPRYD7, HERPUD1, RGS1, SAMSN1, BEST2, H2AB3, DUTP6, BCL2L13, CD300LD, OCRL, RP11-864N7.2, ZNF835, UPP1, RPS6KA3, PDE3B, RP11-167N24.3, C8orf34, FZD6, CAPZA2, CTNND1, POC1B-GALNT4, ACTG1P17,
AC114776.1, FOSL2, CFAP70, RP11-726G1.1, SLC2A3, GNL3LP1, SLC39A6, ARHGAP21, NEDD8-MDP1, CFP, RP11-474G23.1, PALLD, STAT4, IGF2BP3, RCBTB2, PIGA, RSL24D1P11, BLTP3A, TPD52, DCTN4, DSTNP1, AC009299.4, RP11-632K20.6, FAM91A1, BCL2L2-PABPN1,
ARPC1A, STRC, AC113404.1, SMIM26, STX16-NPEPL1, ZBTB7A, PSMD5, UBE2Z, VDAC1P8, RP11-729L2.2, FNDC11, RRAS2, RP11-495P10.10, DDIT4, CTSV, ATP7A, RFLNB, SMAGP, SSX7, RREB1, PIK3C2A, FLOT2, ZNF630, VPS37A, UNG,
AK3, RP11-434D2.10, CDK19, HMGA2, LCTL, MMRN2, TMEM59, RP11-444E17.6, SLAIN2, SYTL3, GAPDHP70, GAS2L3, KLHDC1, RP11-274B21.1, CSTF2, COQ2, AC024560.3, PHF20, VAPA, PLGLB2, NCF4, BMPR2, DESI2, PDE4D, HLA-V,
LIPE, CTD-2369P2.12, PDZD8, LNPEP, ITM2B, PIGB, SLC2A13, MRPL53, APPL2, KMT2C, BTBD7, RP11-467H10.1, KIAA1549, CLUHP3, AGGF1P2, RP11-613M10.9, KIAA2012, RPL5P23, ZNF396, PLEKHA2, GAS2L1, LL0XNC01-116E7.1, MINAR2, FAM241A, C1QTNF9,
AC004824.2, RNF38, RP4-791K14.2, FSIP2, APBB1, OSTM1, C21orf140, SLC6A8, MIP, BLTP1, FRYL, ANO6, BHLHE40, HNRNPKP4, C11orf24, CLDN14, UBE2K, SHCBP1, CIDEB, SNAI2, NID2, PTTG1P1, VAMP3, DDHD2, ERO1A,
CFH, TRGV1, SYS1-DBNDD2, RP11-216N14.7, RP11-809N15.3, RASSF8, FBXL16, CLDN19, MEIG1, RNF125, HLA-Z, CHMP7, BTNL9, C6orf163, LRP2, ZNF235, LGALS8, USP32P3, CDH8, PRSS16, NSFP1, LAMA2, GPR65, AADACL3, NPIPA2

Down-regulated or lower (250):
A1BG, AC009948.7, AC009967.3, AC010547.9, AC131263.1, ACP7, ADCK2, ADGRB2, ADGRG1, AKAP8, AL513523.1, AL513523.2, ALDH3B2, ALKBH7, AMBRA1, AP000295.9, AP000344.4, APOM, AQP3, ARHGAP23, ARHGEF18, ASB8, ATG101, ATP2A3, AZGP1P1,
BET1P1, BLOC1S2, BRD3, BRME1, BSPRY, C11orf96, C19orf81, C2orf81, CBX2, CBX6, CCDC112, CCDC74A, CCDC74B, CCR8, CD1D, CD2, CD320, CDC14B, CELF5, CENPB, CENPW, CH17-224D4.1, CH507-9B2.3, CHST2, CLPP,
CORO6, COX14, CTB-133G6.1, CTD-2006C1.13, CTD-2192J16.22, CTD-2207O23.3, CTXN1, CXorf49, CXorf49B, DAB2IP, DAQB-143M3.10, DCTPP1, DDN, DDX11L1, DEFA8P, DEFA9P, DGCR6L, DHCR7, DIP2C, DNTT, DOC2GP, DOHH, DRAP1, EIF4A3, EMILIN1,
EML5, EPHB6, FABP5, FAM117A, FAM171A2, FAM222A, FARSA, FDFT1, FGFR1, FRG1EP, FUT2BP, FXYD2, GCHFR, GEMIN4, GLIS2, GPR137, GSTP1, GUK1, H2AC25, HHIP, HID1, HIRA, HMGA1P8, HMGB1P10, HNRNPA1P21,
HNRNPF, HPS6, HSPB1, IGFBP5, IGLL1, IL17D, IL7R, IQSEC1, IRF2BP1, IRS1, IRX3, ITGAM, JAKMIP1, KCNA3, KCTD17, KLF1, KLF16, LBH, LGALS9B, LINC03124, LMNB2, LOC102724560, LPCAT1, LRRC38, LRWD1,
MAGED1, MAP1A, MBD3, MEX3D, MFAP4, MICOS13, MRM3, MRPS24, MRPS26, MTUS1, MZB1, MZT2B, NAT14, NDUFC2-KCTD14, NEIL2, NINJ1, NOTCH3, NPM3, NR5A1, NRXN2, NT5M, OLFM4, OSBPL5, PAGR1, PATZ1,
PAXX, PCDH8, PCDHGA3, PCNX2, PCYT2, PDXP, PIGV, PITX1, PIWIL3, PLXNA1, POLM, POLR1H, PRKCZ, PSAP, PSMB8, PTGES3L-AARSD1, PTMAP5, PTPRU, RAB39B, RABAC1, RANGRF, RBP1, RCAN1, REEP2, REM2,
RGCC, RHEBP1, RHOV, RNF168, RP11-1166P10.1, RP11-307N16.6, RP11-371E8.4, RP11-392E22.9, RP11-424C20.2, RP11-468E2.2, RP11-77H9.1, RP5-935K16.2, RPL13, RPL23AP53, RPLP1P11, RUNX2, SAC3D1, SALL2, SARDH, SARS2, SH2B2, SHLD2P3, SLAIN1, SLC29A1, SMIM24,
SMOC1, SNRPB, SOX12, SPANXB1, SQLE, SREBF1, ST3GAL2, STXBP1, TBX10, TC2N, TCEA2, TIMM17B, TIMP2, TK2, TLNRD1, TLR7, TMED1, TMEM160, TMEM203, TMEM210, TMEM238, TMEM278, TMEM72, TNFAIP3, TOR3A,
TRBV5-4, TRBV8-2, TRIM41, TRIM46, TRPV6, TSC22D1, TSR2, TTC7A, TUBA1A, TYSND1, U2AF2, UBBP4, UBE2L6, UBL5, UHRF1, UNC93B6, UROC1, WDR24, WNK2, XPC, XXBAC-BPG246D15.9, YDJC, ZNF219, ZNF428, ZNF775

Gene set: Polya All-Sil Tlx1 Knockdown GSE110632 1
Study: GSE110632
